Set: CPC005 MCF7 6H-trichostatin a-10.0
Species: Homo sapiens
Database: Enrichr library LINCS L1000 Chem Pert
Set type: genes differentially expressed after treatment with a drug or compound
Resource: https://clue.io/

Up-regulated or higher (189):
DKFZP434A062, TAF7L, CCND2, ANGPTL2, CFH, AKR1C1, APBA1, COMMD8, PPP3CB, COPS8, DTX2, BNIP3, APOE, DNASE1L3, APAF1, CACTIN, IKBKB, YBX1, VWA7, B3GALT4, PLPBP, DMTN, PTPRF, CSNK1G2, PRPF18,
CLEC16A, DPM2, XK, C10orf95, HSPH1, PPIA, XIST, RAB3GAP2, ACOX3, IKBKE, ALG12, GSTM1, PRKCQ, CHIT1, PROM1, ID4, TCF20, COPS7B, ANKRA2, CYP4B1, CEP72, ARID1A, MPIG6B, PPIG, KDM4B,
ACADL, ADCK2, FOXO4, ERBB3, DUSP22, AMDHD2, FSHB, GALR2, LHFPL6, COPZ2, AKAP17A, TEDC2, APIP, GRK6, APLP1, NFIB, SPIDR, BCL7C, PTK2B, EIF2D, GRM1, F10, CTBP1, CYLD, ATF4,
GRN, CRYGA, GUCY1B2, OGFRL1, EPB41L1, COL18A1, EPOR, NOTCH1, NAXD, DCLK1, CD163, DNMT3L, VCAM1, COCH, NPM1, PIN1P1, ENSA, CCDC144A, ATP6V0A2, GHR, HERC6, KIF3B, CLPTM1, ZNF821, GRTP1,
ZNF862, CLU, CDK13, GADD45A, CD1B, NEU2, MXI1, KRT10, ABCC5, IGHM, PPP1CC, EN2, H2BC13, ADSS2, HIGD1B, CELSR3, CCR3, DHX38, PPP6R1, PID1, NBR1, EXOC7, BTN2A2, CCNA2, ZNF586,
LAMA3, ACKR4, POU3F2, LST1, COLGALT2, ITGB4, TCP11L1, AQP7, ATP6V0A1, DHRS12, CRISP1, ARHGEF18, ABCC3, DST, CPNE6, ADCYAP1, LIMCH1, DHX32, ATXN10, NPTN, ABR, ADAM23, PROS1, PLS1, ADAM20,
SDHAF3, CRH, MELK, GNAI3, AP1S1, RASA1, NEUROG3, CREBL2, PRRC2A, GINS3, ANKMY1, DDX52, HBS1L, AKR1C2, PGM1, KIR3DL1, H2AX, GNAI2, IL22RA1, CEP68, GAPVD1, ALDH18A1, MAGEB2, DSG2, ACOT9,
ANK2, DNAH3, CHMP4A, B9D2, CD164, ARL4C, DUSP1, MIA2, KCNQ2, FOSL2, AURKA, DBH, KAT2B, CACYBP

Down-regulated or lower (122):
- RAC2 (Rac family small GTPase 2)
- GBX1 (gastrulation brain homeobox 1)
- ASGR1 (asialoglycoprotein receptor 1)
- B3GALT1 (beta-1,3-galactosyltransferase 1)
- TRAPPC6A (trafficking protein particle complex subunit 6A)
- ARHGAP25 (Rho GTPase activating protein 25)
- ACTN2 (actinin alpha 2)
- DBP (D-box binding PAR bZIP transcription factor)
- BBS10 (Bardet-Biedl syndrome 10)
- CHD3 (chromodomain helicase DNA binding protein 3)
- DNAI2 (dynein axonemal intermediate chain 2)
- CALML3 (calmodulin like 3)
- CACNA1I (calcium voltage-gated channel subunit alpha1 I)
- CGA (glycoprotein hormones, alpha polypeptide)
- MNAT1 (MNAT1 component of CDK activating kinase)
- ZRSR2 (zinc finger CCCH-type, RNA binding motif and serine/arginine rich 2)
- CDK5RAP3 (CDK5 regulatory subunit associated protein 3)
- CLIC3 (CLIC family member 3)
- IFNA2 (interferon alpha 2)
- USP14 (ubiquitin specific peptidase 14)
- CNOT7 (CCR4-NOT transcription complex subunit 7)
- ACO2 (aconitase 2)
- FGFR2 (fibroblast growth factor receptor 2)
- ERAP1 (endoplasmic reticulum aminopeptidase 1)
- ELK4 (ETS transcription factor ELK4)
- TSPAN3 (tetraspanin 3)
- TCERG1 (transcription elongation regulator 1)
- BBS4 (Bardet-Biedl syndrome 4)
- FERMT2 (FERM domain containing kindlin 2)
- COL4A1 (collagen type IV alpha 1 chain)
- GPR161 (G protein-coupled receptor 161)
- ABLIM1 (actin binding LIM protein 1)
- DPH5 (diphthamide biosynthesis 5)
- TRMT5 (tRNA methyltransferase 5)
- DIPK2B (divergent protein kinase domain 2B)
- CCL18 (C-C motif chemokine ligand 18)
- RPAP1 (RNA polymerase II associated protein 1)
- ATP5MG (ATP synthase membrane subunit g)
- NOSIP (nitric oxide synthase interacting protein)
- BECN1 (beclin 1)
- ATP2A3 (ATPase sarcoplasmic/endoplasmic reticulum Ca2+ transporting 3)
- EIF4A1 (eukaryotic translation initiation factor 4A1)
- ATP2C1 (ATPase secretory pathway Ca2+ transporting 1)
- CAPZB (capping actin protein of muscle Z-line subunit beta)
- NUP214 (nucleoporin 214)
- LYRM1 (LYR motif containing 1)
- ATP9A (ATPase phospholipid transporting 9A)
- KCND3 (potassium voltage-gated channel subfamily D member 3)
- JMJD6 (jumonji domain containing 6, arginine demethylase and lysine hydroxylase)
- IGF2R (insulin like growth factor 2 receptor)
- LPGAT1 (lysophosphatidylglycerol acyltransferase 1)
- HRC (histidine rich calcium binding protein)
- EP300 (EP300 lysine acetyltransferase)
- ARHGAP32 (Rho GTPase activating protein 32)
- ATP6V0E1 (ATPase H+ transporting V0 subunit e1)
- TMCO1 (transmembrane and coiled-coil domains 1)
- FBN1 (fibrillin 1)
- ASMT (acetylserotonin O-methyltransferase)
- EIF1 (eukaryotic translation initiation factor 1)
- AHSP (alpha hemoglobin stabilizing protein)
- MOG (myelin oligodendrocyte glycoprotein)
- NOC2L (NOC2 like nucleolar associated transcriptional repressor)
- METTL4 (methyltransferase 4, N6-adenosine)
- ADSL (adenylosuccinate lyase)
- ZNHIT1 (zinc finger HIT-type containing 1)
- DKK3 (dickkopf Wnt signaling pathway inhibitor 3)
- HINT1 (histidine triad nucleotide binding protein 1)
- P2RY13 (purinergic receptor P2Y13)
- EMILIN2 (elastin microfibril interfacer 2)
- ATG9A (autophagy related 9A)
- ARHGEF17 (Rho guanine nucleotide exchange factor 17)
- CISD1 (CDGSH iron sulfur domain 1)
- ALDOC (aldolase, fructose-bisphosphate C)
- ALX3 (ALX homeobox 3)
- FDFT1 (farnesyl-diphosphate farnesyltransferase 1)
- ATP6V1C1 (ATPase H+ transporting V1 subunit C1)
- CLN3 (CLN3 lysosomal/endosomal transmembrane protein, battenin)
- DNAJC4 (DnaJ heat shock protein family (Hsp40) member C4)
- TUBB6 (tubulin beta 6 class V)
- RFX5 (regulatory factor X5)
- GLRX3 (glutaredoxin 3)
- DMAC2L (distal membrane arm assembly component 2 like)
- FHL2 (four and a half LIM domains 2)
- ARID4B (AT-rich interaction domain 4B)
- KRT19P2 (keratin 19 pseudogene 2)
- ADCY2 (adenylate cyclase 2)
- DSP (desmoplakin)
- CYFIP2 (cytoplasmic FMR1 interacting protein 2)
- PCM1 (pericentriolar material 1)
- CMKLR1 (chemerin chemokine-like receptor 1)
- VAV3 (vav guanine nucleotide exchange factor 3)
- FBXO11 (F-box protein 11)
- HRH3 (histamine receptor H3)
- CTSE (cathepsin E)
- AGK (acylglycerol kinase)
- CSPG5 (chondroitin sulfate proteoglycan 5)
- CD4 (CD4 molecule)
- DAXX (death domain associated protein)
- ARID3B (AT-rich interaction domain 3B)
- CACNA2D1 (calcium voltage-gated channel auxiliary subunit alpha2delta 1)
- AIPL1 (AIP like 1 HSP90 co-chaperone)
- BAHCC1 (BAH domain and coiled-coil containing 1)
- OXA1L (OXA1L mitochondrial inner membrane insertase)
- KBTBD2 (kelch repeat and BTB domain containing 2)
- CCNB2 (cyclin B2)
- ACTR5 (actin related protein 5)
- JPT2 (Jupiter microtubule associated homolog 2)
- HS3ST3A1 (heparan sulfate-glucosamine 3-sulfotransferase 3A1)
- STAT5B (signal transducer and activator of transcription 5B)
- LIPA (lipase A, lysosomal acid type)
- CGGBP1 (CGG triplet repeat binding protein 1)
- CD3G (CD3 gamma subunit of T-cell receptor complex)
- BBIP1 (BBSome interacting protein 1)
- ZNRF4 (zinc and ring finger 4)
- CDKN1C (cyclin dependent kinase inhibitor 1C)
- EPHA3 (EPH receptor A3)
- DTX3 (deltex E3 ubiquitin ligase 3)
- CD81 (CD81 molecule)
- ACTR2 (actin related protein 2)
- DEGS1 (delta 4-desaturase, sphingolipid 1)
- RAB3GAP1 (RAB3 GTPase activating protein catalytic subunit 1)
- CCHCR1 (coiled-coil alpha-helical rod protein 1)
